Gene list: LJP006 LNCAP 24H-alvocidib-10
Species: Homo sapiens
Database: Enrichr library LINCS L1000 Chem Pert
Set type: genes differentially expressed after treatment with a drug or compound
Resource: https://clue.io/

Up-regulated or higher (118):
ABCA1, ABCC5, ADD3, ADH1B, AKR1C1, AKR1C2, AKR1C3, ALDH1A2, ALDH5A1, ALOX5, AMDHD2, AMFR, AMPD3, ANKRD36B, ANPEP, AP3S1, APOBEC3G, AQP1, AREG, CCL20, CCL5, CFD, COL18A1, COL1A2, COL3A1,
COL6A3, CPB1, CPM, CRABP2, CSTA, CTTN, CYFIP2, DAB2, DDOST, DEFB1, DKK3, DST, EPCAM, EPHX1, ERBB4, EREG, FABP4, FGFR3, FOLR1, FOS, G0S2, GATM, GPM6A, GPNMB, GPX3,
GRB14, GSTP1, GUSBP3, H1-2, H2BC4, HBB, HBE1, HERC5, HLA-DQA1, HMGN5, IFI30, IFI44L, IFI6, IFIT1, IFIT2, IFIT3, IFITM1, IGFBP2, IGFBP7, ISG15, KNG1, LAMP1, LAMP3, LGALS3, LGALS3BP,
LOC100272216, LYN, METRN, MMP1, MPP1, MX1, NQO2, NR2F1, OLR1, OSBPL10, PCK1, PCOLCE2, PILRB, PLAT, PLBD1, PTN, QPRT, RAP2C, RASGRP3, RBP1, RGCC, RGS10, RIDA, RSAD2, SELENOP,
SERPINA5, SERPINF1, SERPING1, SH3BGRL, SH3BGRL3, SLC14A1, SNX10, SPARC, STC1, TBC1D9B, THBS2, TIMP3, TNFRSF21, TPP1, TRHDE, TYROBP, VAMP7, WFDC2

Down-regulated or lower (101):
- USP22 (ubiquitin specific peptidase 22)
- CHORDC1 (cysteine and histidine rich domain containing 1)
- MB (myoglobin)
- NUP85 (nucleoporin 85)
- DLGAP5 (DLG associated protein 5)
- LIMCH1 (LIM and calponin homology domains 1)
- HOXC6 (homeobox C6)
- CKS2 (CDC28 protein kinase regulatory subunit 2)
- MAK16 (MAK16 homolog)
- AMD1 (adenosylmethionine decarboxylase 1)
- TOB1 (transducer of ERBB2, 1)
- BAG3 (BAG cochaperone 3)
- RAB14 (RAB14, member RAS oncogene family)
- DDIT4 (DNA damage inducible transcript 4)
- PPP3CA (protein phosphatase 3 catalytic subunit alpha)
- MYBPC1 (myosin binding protein C1)
- DUSP7 (dual specificity phosphatase 7)
- TOB2 (transducer of ERBB2, 2)
- NET1 (neuroepithelial cell transforming 1)
- GAS1 (growth arrest specific 1)
- CDC20 (cell division cycle 20)
- TIMM9 (translocase of inner mitochondrial membrane 9)
- DNAJB1 (DnaJ heat shock protein family (Hsp40) member B1)
- INHBB (inhibin subunit beta B)
- KRT17 (keratin 17)
- GATA2 (GATA binding protein 2)
- ZNF217 (zinc finger protein 217)
- ATP1B1 (ATPase Na+/K+ transporting subunit beta 1)
- GCH1 (GTP cyclohydrolase 1)
- IRS2 (insulin receptor substrate 2)
- NNMT (nicotinamide N-methyltransferase)
- PCGF2 (polycomb group ring finger 2)
- CNOT7 (CCR4-NOT transcription complex subunit 7)
- TBP (TATA-box binding protein)
- CDC42EP4 (CDC42 effector protein 4)
- LXN (latexin)
- KEAP1 (kelch like ECH associated protein 1)
- DKK1 (dickkopf Wnt signaling pathway inhibitor 1)
- HSPH1 (heat shock protein family H (Hsp110) member 1)
- TCN1 (transcobalamin 1)
- ASCC3 (activating signal cointegrator 1 complex subunit 3)
- ZFP36L2 (ZFP36 like 2 zinc finger CCCH-type)
- PRP4K (pre-mRNA processing factor kinase PRP4K)
- CXCL5 (C-X-C motif chemokine ligand 5)
- CEBPB (CCAAT enhancer binding protein beta)
- CCNB2 (cyclin B2)
- CXCL14 (C-X-C motif chemokine ligand 14)
- TNFRSF10B (TNF receptor superfamily member 10b)
- GSPT2 (G1 to S phase transition 2)
- UBE2C (ubiquitin conjugating enzyme E2 C)
- NRN1 (neuritin 1)
- KRT6B (keratin 6B)
- CDKN1B (cyclin dependent kinase inhibitor 1B)
- USP1 (ubiquitin specific peptidase 1)
- MYC (MYC proto-oncogene, bHLH transcription factor)
- SEPTIN9 (septin 9)
- PLK1 (polo like kinase 1)
- NFKBIA (NFKB inhibitor alpha)
- AKAP1 (A-kinase anchoring protein 1)
- KRT15 (keratin 15)
- SLC7A1 (solute carrier family 7 member 1)
- TAC1 (tachykinin precursor 1)
- CANT1 (calcium activated nucleotidase 1)
- IKBKE (inhibitor of nuclear factor kappa B kinase subunit epsilon)
- PCNA (proliferating cell nuclear antigen)
- CDC25B (cell division cycle 25B)
- XBP1 (X-box binding protein 1)
- RPL39L (ribosomal protein L39 like)
- ACSL3 (acyl-CoA synthetase long chain family member 3)
- NKX3-1 (NK3 homeobox 1)
- MED1 (mediator complex subunit 1)
- TFAM (transcription factor A, mitochondrial)
- NGDN (neuroguidin)
- RNPS1 (RNA binding protein with serine rich domain 1)
- TMX4 (thioredoxin related transmembrane protein 4)
- CALM1 (calmodulin 1)
- TXLNA (taxilin alpha)
- TRAPPC3 (trafficking protein particle complex subunit 3)
- ILF3 (interleukin enhancer binding factor 3)
- ATMIN (ATM interactor)
- NFIB (nuclear factor I B)
- PARP2 (poly(ADP-ribose) polymerase 2)
- KIF20A (kinesin family member 20A)
- SNAP25 (synaptosome associated protein 25)
- PIP4K2B (phosphatidylinositol-5-phosphate 4-kinase type 2 beta)
- ERBB2 (erb-b2 receptor tyrosine kinase 2)
- CHMP7 (charged multivesicular body protein 7)
- MTUS1 (microtubule associated scaffold protein 1)
- HSPA8 (heat shock protein family A (Hsp70) member 8)
- WDR82 (WD repeat domain 82)
- SCAND1 (SCAN domain containing 1)
- BAZ1A (bromodomain adjacent to zinc finger domain 1A)
- BAG5 (BAG cochaperone 5)
- ALCAM (activated leukocyte cell adhesion molecule)
- TM4SF1 (transmembrane 4 L six family member 1)
- CCNA2 (cyclin A2)
- C1orf116 (chromosome 1 open reading frame 116)
- SLC38A2 (solute carrier family 38 member 2)
- VGLL4 (vestigial like family member 4)
- KRT7 (keratin 7)
- IMP3 (IMP U3 small nucleolar ribonucleoprotein 3)
